Organism: Mus musculus
Source: Enrichr library Microbe Perturbations from GEO
Set type: genes differentially expressed after infection
Resource: http://www.ncbi.nlm.nih.gov/geo/

Up-regulated or higher (320):
1200015M12Rik, 1200016E24RIK, 1500015A07Rik, Tcim, Mab21l4, Borcs6, Zfta, 3930401B19Rik, 4833441D16Rik, 5033430I15Rik, 5430434G16Rik, 5830469G19Rik, Depp1, 9130221J17Rik, 9230104K21Rik, 9330112F22Rik, Acod1, Acta1, Actg1, Adamts1, Adm, Als2cl, Amotl2, Anxa1, Anxa7,
Arc, Areg, Arf2, Arhgap23, Arid5a, Arrdc3, Arrdc4, Artn, Atf3, Atf4, Atrip, AU015263, AW112010, B830032F12, BC094435, Bcl10, Bhlhe40, Brd2, Btg1, Btg2, C030046G05, C1qa, C1qc, C2, C2cd4b,
Cbx4, Ccl2, Ccl20, Ccl3, Ccn1, Ccn2, Ccng2, Ccnl1, Ccrl2, Cd177, Cd52, Cd72, Cd74, Cdc42ep3, Cebpd, Ch25h, Chka, Cirbp, Cish, Cited2, Clcf1, Cldn4, Clic4, Coq10b, Csf2,
Csf3, Csrnp1, Csrp1, Ctnnb1, Ctsc, Ctsl, Ctss, Cxcl1, Cxcl10, Cxcl16, Cxcl2, Cxcl5, D13Ertd787e, D7Wsu130e, Dnajb1, Dnajb4, Dnajb9, Dsn1, Dusp1, Dusp16, Dusp4, Dusp5, Dusp6, Dusp8, E430024C06RIK,
Edn1, Edn2, Egr1, Egr2, Egr3, Eif4a1, Epha2, Ereg, Errfi1, Etv3, F3, Fam110a, Fam43a, Fhl2, Fos, Fosb, Fosl1, Frat2, G6pdx, Gadd45b, Gch1, Gdf15, Gem, Gjb2, GM10003,
GM19858, Gm20735, Gm3579, Ncoa4-ps, Gm8801, Golph3, Gorasp2, Gprc5a, Gsto2, Gt(ROSA)26Sor, Hbegf, Hcar2, Hmgb2, Hmgcs1, Hs3st1, Hspa1a, Hspa1b, Hspb8, Icam1, Id3, Ier2, Ier3, Ier5, Iffo2, Ifna2,
Ifrd1, Il6, Irak2, Irf1, Irs2, Itpkc, Itprid2, Jun, Junb, Kcne2, Kctd12, Klf10, Klf11, Klf2, Klf4, Klf6, Klf7, Klf9, Krt18, Krt23, Lif, Lin7c, Litaf, Lmcd1, LOC100505088,
LOC73899, Lonrf3, Lox, Maff, Mafk, Map2k3, Map2k3os, Map3k14, Map3k8, Mat2a, Med27, Tmt1a3, Mir22hg, Mmp12, Mmp13, Morn3, Mr1, Msn, Mt2, Myc, Myd88, Nabp1, Ncoa7, Ndel1, Necab2,
Net1, Nfe2l2, Nfil3, Nfkbia, Nfkbid, Nfkbie, Nfkbiz, Nipal1, Nlrp5, Noct, Nr1d1, Nr4a1, Nr4a2, Nr4a3, Nup210l, Oga, Osgin1, Ovol1, Pard6b, Pde4b, Pdgfb, Per1, Phlda1, Pi4k2b, Pim1,
Pim3, Plat, Plaur, Plk2, Plk3, Plscr1, Pmaip1, Pnrc1, Ppp1r15a, Pramel13os, Prdm1, Prkch, Ptger4, Ptges, Ptgs2, Pthlh, Ptp4a1, Pus10, Rab11fip1, Rab18, Rab20, Rab32, Ranbp9, Rasd1, Rcan1,
Rela, Relb, Rhob, Rin2, Rnd1, Rnd3, Rnf19b, Rnf39, Rusc2, Saa3, Serpinb2, Serpine1, Sertad1, Sertad2, Sfn, Sgk1, Skil, Slamf9, Slc25a25, Slc25a30, Slc25a51, Slc45a3, Slc6a14, Slpi, Smim3,
Sprr1a, Spry1, Sqstm1, Srf, Srsf5, Steap4, Sult1c1, Tgfbi, Tgif1, Thbs1, Timp3, Tiparp, Tlr2, Tmbim4, Tnf, Tnfaip2, Tnfaip3, Tnfrsf12a, Tpm1, Trex2, Trf, Trib1, Trim15, Trim16, Tsc22d1,
Tuba1c, Tubb2a, Tuft1, Tyrobp, Usp22, Utp14b, Vasn, Vcam1, Vegfa, Vnn3, W91776, Wdr1, Wsb1, Zbtb10, Zc3h12a, Zfand5, Zfp36, Zfp819, Zfp869, Zyx

Down-regulated or lower (279):
Scarna13, Rassf10, 2610008E11Rik, Zfp113, Rnf135, Siah1b, 9930012K11Rik, Zfp954, Zfp472, Mtif3, Zbtb39, Gm32819, Zkscan8, Hes1, Scgb1a1, C030048H21Rik, Zfp748, 2610319H10Rik, Zfp429, Panct2, Zbed6, Tsku, Zfp354b, Ankub1, Zfp790,
9430051O21Rik, Zfp51, Sord, Fam81a, Ccdc59, Nap1l3, Zfp599, 1500002K03Rik, Zswim3, Lipt1, 2010315B03Rik, Xylb, Rbbp5, Zfp551, Fhip2b, AI987944, Cbll1, Ppwd1, Zcchc3, Septin10, Cldn25, Zfp960, Pm20d2, Ctu1, Zfp626,
Arg1, Lipt2, Hdac11, Id1, Card6, 2810013P06Rik, Zfp770, Mblac1, Ppcs, Nudt12, Rbm5, Gm14434, Yars2, Casp8ap2, Zfp296, Zfp267, A430033K04Rik, Snord104, Zfp825, Spdyaos, Dnajb14, 6820431F20Rik, Gm19313, 0610030E20Rik, Tstd2,
Zfp65, Gm7072, AU017263, Zfp85, Tent5a, Zbtb9, Zfp874a, Snord47, Zfp87, C79468, LOC75771, Pam, LOC497255, Zfp84, Pex12, 2610005L07Rik, D130051D11Rik, Zfp119a, Zbtb12, Cyb5d1, 9030425P06Rik, 4930518I15Rik, Mrm2, Ptbp3,
Zfp141, Gm17586, Vapb, Rrm2b, Homez, Zfp35, Rnf186, Med20, Gm8615, Neat1, B230354K17Rik, Zfp12, AI480624, Pfdn1, Zfp955b, Rnf227, Zfp53, Edc3, Taf5, G730007D18Rik, Zfp94, Arglu1, Cygb, Senp8, Cep83os,
GM3601, Polr3g, LOC100047957, Dmrta2, Ppp1r3d, Upf1, Ackr4, Gcc2, Zbtb1, Pdpk1, Esco1, Rit1, Zkscan4, Washc4, Hnrnpul1, Zcchc10, Rsl1, Alkbh4, Zfp59, AI467606, Scaper, Ppp1r14c, BC046401, Ccnj, Snhg3,
Otx1, Nfkbil1, Zfp647, AW046287, Phf13, A430108E01RIK, Etaa1, Usp37, Nhlrc3, Zfp810, Lrif1, Ppp1r3b, Zfp563, Zfp467, Hoxb5, Csrnp2, Ddit4, Gm4354, BB212172, Zfp251, Ppfia3, Lsm5, Zfp937, Zc3h11a, Zfp119b,
Kctd14, E130110O22Rik, 3110005L24Rik, Samd12, Zdhhc23, Rab5c, 1110002L01Rik, Zfp994, Mtrf1l, Inip, Kif6, Rnf169, Zfp707, Fbxo46, Hoxa1, Irx5, Mrm1, Gimap9, Clec2d, Zfp58, 2810021J22Rik, Zfp866, Sec22c, Ro60, Mgp,
Gm14326, Ppargc1a, Zbtb5, Zfp7, Med9os, Fbxl18, Zfp870, Rbm45, Eid1, Supt16, D730005E14Rik, Clca1, Zbtb14, Zfp11, Zcchc7, Zfp696, Chaserr, Zfp958, Riox1, Zfp157, Rbak, Nisch, 2310061G22Rik, Zfp955a, Zfp747l1,
Tceanc2, Luc7l3, Zmym1, Pik3ip1, Mex3d, Snhg6, Zfp623, Dkc1, Hoxa2, AY036118, Zfp280b, Cyp1b1, 9330161A08RIK, Foxa2, A430108G06Rik, Nectin4, Ephb3, A130088B03Rik, Irf2, Ranbp6, Ifi44, Zfp263, 2610028L16Rik, Mterf1a, Pisd,
Spag17, Mfsd12, Zfp764, Rexo4, Slc35c1, Rpusd4, 4633401B06Rik, Gm19710, Gprin3, Thap11, Osr1, Dab2ip, Slc22a4, LOC100503966, GM19586, Zfp322a, Zfp617, 4921524J17Rik, Zfp809, Kpna4, Snx33, Zfp418, Zfp759, Slc12a2, Gdpgp1,
Zfp871, Ier5l, Mettl18, Rdh13, Ccdc117

Set: Pseudomonas aeruginosa_mouse_cultured airway epithelial cells_GDS3040_microbe:49
Study: GDS3040
